Set: LJP005 MCF7 24H-XMD16-144-0.37
Species: Homo sapiens
Database: Enrichr library LINCS L1000 Chem Pert
Set type: genes differentially expressed after treatment with a drug or compound
Resource: https://clue.io/

Up-regulated or higher (26):
SAT1, H4C11, SLC16A6, H2BC5, PGM1, PEG10, FCGBP, NTS, AKR1C2, TENT5A, VWA5A, GDF15, FOLR1, H1-2, SESN1, PSD3, H2BC6, H2BC4, H2AC6, H2BC12L, H2BC21, DNAJC12, FKBP1B, STXBP1, PTP4A1,
AKR1C1

Down-regulated or lower (21):
DTL, MCM2, COL5A1, INPP4B, RRM2, MELK, INHBA, SPP1, MCM6, LCN2, BHLHE41, IGKC, ATAD2, LMNB1, CDT1, PMEPA1, MCM7, MCM4, PPARG, NIBAN1, FEN1
